28d FAM
Rattus norvegicus, Enrichr library TG GATES 2020

Set type: genes differentially expressed in rat or human cells and tissues after a compound
Resource: https://toxico.nibiohn.go.jp/english/

Genes (34):
- Agps (alkylglycerone phosphate synthase)
- Ahctf1 (AT hook containing transcription factor 1)
- Anpep (alanyl aminopeptidase, membrane)
- Bcl2l11 (Bcl2-like 11)
- C2h4orf46 (similar to human chromosome 4 open reading frame 46)
- Ca3 (carbonic anhydrase 3)
- Ccdc77 (coiled-coil domain containing 77)
- Cdh11 (cadherin 11)
- Col1a1 (collagen type I alpha 1 chain)
- Crem (cAMP responsive element modulator)
- Crybg3 (crystallin beta-gamma domain containing 3)
- Csad (cysteine sulfinic acid decarboxylase)
- Ddx60 (DEXD/H-box helicase 60)
- Dmpk (DM1 protein kinase)
- Ednra (endothelin receptor type A)
- Eogt (EGF domain specific O-linked N-acetylglucosamine transferase)
- Fgf1 (fibroblast growth factor 1)
- H2al2l (H2A histone family member L2 like)
- Itsn2 (intersectin 2)
- Lcn2 (lipocalin 2)
- Marveld1 (MARVEL domain containing 1)
- Mcm10 (minichromosome maintenance 10 replication initiation factor)
- Necap1 (NECAP endocytosis associated 1)
- Nr3c1 (nuclear receptor subfamily 3, group C, member 1)
- Ppp1r10 (protein phosphatase 1, regulatory subunit 10)
- Psma7 (proteasome 20S subunit alpha 7)
- Rbm39 (RNA binding motif protein 39)
- Rnf144a (ring finger protein 144A)
- Rnf6 (ring finger protein 6)
- Slfn3 (schlafen 3)
- Tm2d1 (TM2 domain containing 1)
- Tomt (transmembrane O-methyltransferase)
- Ugt2b34l1 (UDP glucuronosyltransferase 2 family, polypeptide B34 like 1)
- Wwc2 (WW and C2 domain containing 2)
